Gene list: naftidrofuryl-6687
Species: Homo sapiens
Database: Harmonizome dataset CMAP Signatures of Differentially Expressed Genes for Small Molecules
Set type: small molecule perturbation
Association: gene-small molecule associations by differential expression of gene following small molecule perturbation
Measurement: gene expression by microarray

Increased expression (100):
HAUS5, SEMG2, MVD, CFAP43, FRMPD1, CTSE, MMP14, CALB2, DOCK3, SRRT, FFAR2, PAX8, ICOS, GZMK, PSORS1C1, HESX1, SLC9A2, ZNF225, ZNF44, TRD, BAGE, IL25, ARHGAP35, TBX5, IL6R,
PHF2, MARK2, IKZF1, IL6ST, TOX, POFUT1, GRM4, ATP1A3, KCND3, MAP2K7, RIMS3, MFAP3L, CLEC1A, SPTBN5, APOD, PAPOLG, ZSCAN32, MDM2, NUPR1, KIF1C, MICAL2, TACR1, STS, PCDHB13, MYOC,
FAM234B, DUX4L8, PIP5K1A, TP53I11, RGS12, HOXD3, DEPP1, LIPG, NOTCH4, POU6F1, ANGPTL2, XPNPEP1, EPHX3, SNCG, EVI5, HLA-DOA, PPP1R1A, INKA2, ST8SIA4, NDOR1, PICALM, HIF3A, SUGP1, LRRN2, C5AR1,
TLX2, GATA4, SSX1, KCNJ3, CLCN4, MNMIP1, TMPRSS2, PTGIS, SNAP25, GRM8, MED27, CRISP1, ZFP36L2, WNT1, TNK2, FLT4, ATPAF2, SLC16A6, PAX2, IBSP, C3orf36, ALOXE3, PPP2R5A, IFIH1, C1QB

Decreased expression (98):
ACKR3, ALPK1, ANKRA2, ARL14, ASTE1, ATF7IP2, BACH2, BIRC3, BTF3P12, C1orf54, CAND2, CATSPERZ, CDIPT, CEMIP, CHCHD7, CHRDL1, CIDEC, CLDN15, CPEB1, CYP7B1, DECR2, DENND4A, ERN2, FAM114A2, FAM50B,
FAT4, FKBP1B, FURIN, GLRB, GRAMD1C, H2AJ, H3C1, HNRNPA3P1, HOOK1, HSPA1L, IGSF3, INCENP, KATNBL1, KLHL3, KMT5A, KRT8P12, LSM14B, LTBP2, MAPK12, MAST3, MATCAP2, MSANTD2, MYO9A, NAG18, NBEA,
NDE1, NDP, NUDT13, ORAI3, PAK3, PCOLCE, PCYT2, PDK4, PHLDA3, PID1, PLCD1, PMCH, POLR1F, PRF1, PTBP2, PTK7, RAI2, RANBP17, RIN1, RNF31, RPL23AP32, S100A3, SALL2, SCAI, SCAMP5,
SCIN, SERPINB2, SHROOM2, SIRT2, SLC35C1, SLC3A1, THBS3, THRAP3, TM6SF1, TMEM121, TMEM132A, TMEM242, TRAPPC13, TYW2, UNC119, WDR43, WDR62, ZNF10, ZNF136, ZNF264, ZNF432, ZNF529, ZNF770
